Organism: Homo sapiens
Source: Harmonizome dataset Tahoe Therapeutics Tahoe 100M Perturbation Atlas
Set type: drug perturbation
Association: gene-drug perturbation associations by differential expression of gene following drug perturbation
Measurement: gene expression by RNA-seq

Increased expression (100):
- HSP90AB1 (heat shock protein 90 alpha family class B member 1)
- PDE4D (phosphodiesterase 4D)
- TOP2A (DNA topoisomerase II alpha)
- HSP90AA1 (heat shock protein 90 alpha family class A member 1)
- MKI67 (marker of proliferation Ki-67)
- GAPDH (glyceraldehyde-3-phosphate dehydrogenase)
- NLGN1 (neuroligin 1)
- DST (dystonin)
- CALR (calreticulin)
- CALM2 (calmodulin 2)
- TPI1 (triosephosphate isomerase 1)
- YAP1 (Yes1 associated transcriptional regulator)
- SMC4 (structural maintenance of chromosomes 4)
- SEMA3A (semaphorin 3A)
- HNRNPA2B1 (heterogeneous nuclear ribonucleoprotein A2/B1)
- PSMD2 (proteasome 26S subunit ubiquitin receptor, non-ATPase 2)
- NPM1 (nucleophosmin 1)
- RRM2 (ribonucleotide reductase regulatory subunit M2)
- SRRM2 (serine/arginine repetitive matrix 2)
- ANXA1 (annexin A1)
- MTAP (methylthioadenosine phosphorylase)
- HSP90B1 (heat shock protein 90 beta family member 1)
- HUWE1 (HECT, UBA and WWE domain containing E3 ubiquitin protein ligase 1)
- SPTBN1 (spectrin beta, non-erythrocytic 1)
- YBX3 (Y-box binding protein 3)
- H1-0 (H1.0 linker histone)
- RIMS2 (regulating synaptic membrane exocytosis 2)
- ZSWIM6 (zinc finger SWIM-type containing 6)
- EEF2 (eukaryotic translation elongation factor 2)
- OSBPL8 (oxysterol binding protein like 8)
- UBC (ubiquitin C)
- CENPF (centromere protein F)
- ATAD2 (ATPase family AAA domain containing 2)
- ITGB1 (integrin subunit beta 1)
- EDARADD (EDAR associated via death domain)
- RALY (RALY heterogeneous nuclear ribonucleoprotein)
- INTS6 (integrator complex subunit 6)
- FUS (FUS DNA/RNA binding protein)
- PEG10 (paternally expressed 10)
- SERPINB2 (serpin family B member 2)
- HSPA8 (heat shock protein family A (Hsp70) member 8)
- ERBIN (erbb2 interacting protein)
- SYNE2 (spectrin repeat containing nuclear envelope protein 2)
- SMC1A (structural maintenance of chromosomes 1A)
- ARL6IP1 (ARL6 interacting reticulophagy regulator 1)
- HMGA2 (high mobility group AT-hook 2)
- ADIPOR2 (adiponectin receptor 2)
- ASPM (assembly factor for spindle microtubules)
- CAMSAP2 (calmodulin regulated spectrin associated protein family member 2)
- ENO1 (enolase 1)
- CENPE (centromere protein E)
- KPNA4 (karyopherin subunit alpha 4)
- ERC1 (ELKS/RAB6-interacting/CAST family member 1)
- STIP1 (stress induced phosphoprotein 1)
- HSPA9 (heat shock protein family A (Hsp70) member 9)
- PCM1 (pericentriolar material 1)
- BIRC3 (baculoviral IAP repeat containing 3)
- CANX (calnexin)
- EIF5 (eukaryotic translation initiation factor 5)
- PLK2 (polo like kinase 2)
- TPX2 (TPX2 microtubule nucleation factor)
- KIF4A (kinesin family member 4A)
- H2AZ1 (H2A.Z variant histone 1)
- RAB7A (RAB7A, member RAS oncogene family)
- DDX3X (DEAD-box helicase 3 X-linked)
- RBBP6 (RB binding protein 6, ubiquitin ligase)
- SFPQ (splicing factor proline and glutamine rich)
- SLC7A11 (solute carrier family 7 member 11)
- LOC102724023 (glutamine amidotransferase class 1 domain containing 3B)
- RACGAP1 (Rac GTPase activating protein 1)
- STAU1 (staufen double-stranded RNA binding protein 1)
- DNAJA1 (DnaJ heat shock protein family (Hsp40) member A1)
- CKAP5 (cytoskeleton associated protein 5)
- NR4A3 (nuclear receptor subfamily 4 group A member 3)
- PPP6R3 (protein phosphatase 6 regulatory subunit 3)
- STAT1 (signal transducer and activator of transcription 1)
- CBFB (core-binding factor subunit beta)
- DNAJC5 (DnaJ heat shock protein family (Hsp40) member C5)
- CCDC47 (coiled-coil domain containing 47)
- XRCC5 (X-ray repair cross complementing 5)
- TPM3 (tropomyosin 3)
- MBNL1 (muscleblind like splicing regulator 1)
- PSMD1 (proteasome 26S subunit, non-ATPase 1)
- HDAC9 (histone deacetylase 9)
- DNMT1 (DNA methyltransferase 1)
- CCN2 (cellular communication network factor 2)
- INTS4 (integrator complex subunit 4)
- PRIM2 (DNA primase subunit 2)
- TAF7 (TATA-box binding protein associated factor 7)
- PCDH7 (protocadherin 7)
- CEP112 (centrosomal protein 112)
- KPNA2 (karyopherin subunit alpha 2)
- BNIP3L (BCL2 interacting protein 3 like)
- TM4SF1 (transmembrane 4 L six family member 1)
- PSMD14 (proteasome 26S subunit, non-ATPase 14)
- MAP1B (microtubule associated protein 1B)
- ANKS1B (ankyrin repeat and sterile alpha motif domain containing 1B)
- DEPDC1B (DEP domain containing 1B)
- NCAPG2 (non-SMC condensin II complex subunit G2)
- CCT5 (chaperonin containing TCP1 subunit 5)

Decreased expression (100):
SLC2A3, ERRFI1, TMSB10, MMP12, RPL35A, HMGA1, ATP5F1B, TMEM41B, TAS2R14, ZBTB20, MGAT4C, ERO1A, RPS2, BIRC6, RPLP1, USP34, YEATS2, ANKRD12, LRRTM4, NDUFV2, CPOX, BCHE, CLDN1, RPS13, EIF4A2,
NR5A2, RPS19, HSPD1, RPL7, TENM3, KLHL24, RPL11, POTEF, BCAS3, RPL37, NCOR1, AREG, RPL26, RPS23, RPS29, ZNF292, PHLDA1, LDHB, IMMP2L, SEMA3C, RPL37A, RPL34, RPL9, SPATS2, SLC38A1,
SMYD3, FEZ2, SMURF2, UBE2K, TNPO1, MTHFD2, CMSS1, IGF2BP3, NKTR, RERE, RPS16, TOMM20, PPP2R2A, SMARCC1, EHBP1, MED13L, DPYD, KCNQ5, RPS24, DLC1, HERC4, MYL12B, S100A6, RPS21, RAB1A,
MAP1LC3B, SEPTIN7, ADNP, CDK19, RSF1, SESN2, GART, SRGAP1, RASAL2, IFIH1, RPS27, RPS5, EEF1A1, TMEM123, PRKCI, NECTIN3, RPL31, SBF2, RPS20, DCBLD2, TFDP2, MLLT10, FBXL20, TGM2, NEBL

Gene list: Pyridoxine (hydrochloride)_A-427
Pyridoxine (hydrochloride) perturbation in A-427 cell line (Tahoe Therapeutics)
